Genes Down-Regulated In Striatum Of HdhQ175 Mice GSE89505
Mus musculus, Enrichr library HDSigDB Mouse 2021

Study: GSE89505
Set type: gene signatures collected for Huntington's disease research
Resource: https://www.hdinhd.org/

Genes (1442):
Nanos1, Chrm1, Sntb2, Tmem236, Acta1, Adgrf4, Strn, Fam186b, Pou2f2, Rgs2, Bmp2, Pantr1, Drd4, Tmem52, Misp, Prodh, Camk2a, Ism1, Ikzf3, Mttp, Ccn4, Rgs7bp, Krt10, Sik1, Col26a1,
Btg2, Tcf7, Ramp1, Foxr2, Ip6k3, Tnfrsf10b, Arpp21, Rasl10a, Ccnd2, Tiam2, Rab15, Camkk1, Syce1l, Avil, Mapk4, Musk, Has3, Amz1, Rgs20, Cx3cl1, Oxt, Klhdc7a, Smpd3, Cryba2, Itga5,
Fam163a, Stox1, Zfpm1, Foxp1, Akap14, Plk5, Nlrc3, Gli3, Bhmt2, Rsph10b, Rho, Gxylt2, Stac3, Dlg4, Baz1a, Lrrc10b, Ntrk1, Tyro3, Bspry, Pthlh, Lrg1, Sec14l1, Spa17, Sycp2, Zswim6,
Slc16a6, Cdcp1, Krt17, Aldoc, Dock4, Rfx2, Trim11, Crybg3, Il33, Map3k14, Selenov, Rreb1, Ppp1r9a, Arrdc3, Lynx1, Timp4, Msantd1, Ciart, Slc30a2, Socs2, Lratd2, Gabrd, Tead3, Rnf112, Klf4,
Tbc1d10c, Pnpla1, Chrdl2, Ints7, Inppl1, Nmb, Krt222, Acvr1c, Trpv6, Neto2, Atp2b2, Shisal2a, Trpc6, Col6a5, Zswim5, Spo11, Kcnq5, Rasd2, Ttyh1, Ido1, Ubtf, Cebpa, Ppp1r2, Prkcb, P2ry4,
Dnase1l2, Gpd1, Fggy, Lgals6, Necab2, Slc41a1, Rgs12, Vrtn, Il10ra, Pif1, Pycr1, Myo7b, Kcnip2, Foxo1, Rpl3l, Cacng4, Dusp11, Popdc2, Rhcg, Aoc1l1, Mettl24, Dram1, Tle2, Ahnak, S100a10,
Cyld, Clec18a, Usp2, Ddit4, Kctd16, Ccna2, Crip2, Mmel1, Mdk, Myt1l, Dlk2, Fut7, Synpr, Isyna1, Tmem191, Tpm2, Fhit, Mfsd2b, Npy, Plg, Prr33, Nwd2, Slco2a1, Scn4b, Dcaf17,
Myo5c, Otop2, Dmtn, Pla2g3, Kirrel2, Spock3, Rilp, Tgm4, C2cd4c, Nhlrc4, Ckb, Lama3, Klhl34, Slc22a3, Espn, Gas2l2, Itga11, Insig1, Tmprss9, Igfn1, Wnt16, Arg2, Rbfox1, Oaf, Apol6,
Drd1, Cox7b2, Hmcn2, Kctd1, Ace, Tmem61, Ror1, Dmc1, Mgp, Mink1, Gp1bb, Plcb1, Pdzd7, Muc6, Dgat2l6, Eva1a, Papolb, Tmc4, Il17rc, Plvap, Htr1d, Dgat2, Mctp1, Tm6sf2, Zbtb46,
Abi1, Spata21, Nrgn, Prkd1, Cenpa, Hpn, Ap1g2, Cyp2r1, Neu2, Asb2, Arhgap27, Tmod1, Cbr3, Bora, Eif4ebp3, Marveld3, Lrrk2, Sorbs2, Drc11l, Deptor, Nlrp10, Arc, Camk2b, Fzd2, Malat1,
Ier5, Nup35, Fam78a, Zp1, Impg2, Syt9, Katnal2, Cdh4, Sez6, Camkk2, Hjv, Pglyrp1, Adora2a, Fosl1, Abi3bp, Mroh5, Lyrm7, Camk4, Tectb, Gpr153, Rps6kl1, Wnt4, Atraid, Derl3, Ctla4,
Ak8, Odad3, Speg, Agmat, Kazn, Nrn1l, Gmpr, Saa2, Psors1c2, Myof, Ntsr2, Meis2, Gsg1l, Rgs4, Cckbr, Celf5, Wdr54, Cntnap1, Cenpw, Trib1, Zglp1, Dnai4, Extl1, Kalrn, Kcnk4,
Plekhg5, Hemk1, Syngr4, Sohlh1, Rcn1, Gng7, Trabd2b, Mtcl1, Clnk, Ssbp4, Hao1, Tmem200b, Ptpn7, Fam241a, Fst, Nrarp, Cntn5, Vegfd, Sh3bgrl2, Ankrd23, Gnb5, Dusp13, Tex22, Avpi1, Atoh8,
Spata3, Nab2, Cacng1, Srgap1, Ypel2, Mei1, Shisa2, Nr4a3, Nat1, Trank1, Sorcs2, Pttg1ip2, Limd2, Ankrd33b, Clec12a, Bank1, Hpca, Hbegf, Ppp2r2a, St8sia3, Ccm2, Casq2, Gdf10, Atl2, Necab1,
Klf9, Obscn, Tbc1d2, Fam117a, Rgs11, Grap2, Cfap47, Spata19, Pwwp2b, Hes3, Dnd1, Xrra1, Myot, Degs2, Arhgef39, Cttnbp2, Dbp, Slc30a3, Rab40c, Cd164l2, Rnf166, Slc34a1, Tnfrsf25, Itih3, Srms,
Ldhd, Sftpc, Fate1, Syt2, Espnl, Sec14l3, Gdpd3, Htra4, Mcmdc2, Iqcm, Porcn, Blvrb, Cnr1, Plk2, Tbc1d4, Dok3, Crabp2, Sh3rf2, Gpm6b, Hrk, Rasgef1a, Cdk2ap1rt, Lingo3, Fbln1, Ngef,
Dzip1l, B4galt2, Actn2, Inhba, Fmo2, Rarres1, Wdr86, Dusp14, Septin5, Cpt1b, Syt10, Myo5b, Epor, Gadd45g, Plch2, Fbln5, Ppp1cb, Sbsn, Armh2, Ajap1, Lpcat4, Serpina9, Tns2, Mmp21, Ccl25,
Galnt18, Tlcd3a, Kdm3a, Slc6a6, Zcwpw1, Sh3bp1, Smarcd1, Smim5, Slc1a5, Ptges3l, Ttll3, Pkp1, Inmt, Kcnk13, Egr3, Nr4a1, Gpr63, Plekhn1, Camk1g, Git1, Dnajc8, Camkv, Samd1, Dhdh, Cldn15,
Asb9, Fpr1, Xdh, Dpys, Chrm4, Cdk5r2, Prkag2, Kcnip3, Grifin, Tlnrd1, Synpo, S100a7a, Hs3st4, Fut2b, Sntg2, Cdh24, Il20ra, Kcnk2, Fgl1, Srm, Erfe, Anks1b, Sipa1l1, Cytip, Snai3,
Osbpl8, Ccng2, Itgal, Fndc8, Slc5a7, Htra1, Fam43a, Nnat, Tmem116, Slc17a9, Batf3, Fcrla, Cnksr2, Ephx1, Tnni3, Etv5, Hecw2, Lrtm2, Ovca2, Ihh, Klk6, Mocos, Nod2, Gsc2, Zbtb17,
Mgat5b, Fxyd3, Plag1, Syne4, Cav3, Otof, Alpk3, Tmem114, Hspb1, Ippk, Dpf1, Gipc2, Hrh3, Trib3, Fam228a, Tmem14a, Jaml, Heph, Gpr6, C1qtnf12, Lrrtm1, Adam1b, Cfp, Ier5l, Htr3a,
Kcna10, Cep128, Arhgap10, Pstpip2, Casp6, Brms1, Them6, Tbx6, Srf, Erf, Ppp3ca, Per1, Xkr8, Il22ra1, Htr4, Ablim2, Spink5, Gimap3, Stard10, Tmem158, Dhrs3, Mybpc1, P2rx3, Id4, Crybg2,
Trat1, Pmp22, Insl6, Usp28, Ptk7, Cdk17, Rhbdl3, Muc2, Cd7, Fgf16, Myh7b, Tspan2, Mov10, Hif3a, Shisa7, Spint4, Asic4, Coro2a, Chrna4, Myo1b, Ppil6, Rassf3, Mobp, Cd4, Cpne5,
Agt, Scara5, Clk1, Adtrp, Prr15l, Tgfbr3l, Stk26, Slc24a2, Yjefn3, Plxnd1, Acrbp, Cd55, Glp2r, Vrk1, Nptx2, Asprv1, Slc25a34, Atp6v1c2, Trim72, Scara3, Pik3c2b, Amt, Dmkn, Plin1, Kyat3,
Kcnj14, Lin7b, Rhot2, Myrip, Oxgr1, Chst4, Gpr3, Defb1, Pdyn, Pcp4l1, Pcp4, Col15a1, Spata13, Slc9a5, Slc25a33, Tmem40, Chrna6, Erc2, Sfn, Lca5l, Pcdhb16, Sirt7, Ighg1, Plin4, Arl4d,
Mc3r, Nupr1, Tnfrsf8, Pars2, Srpk1, Fabp4, Scube1, Tpm1, Diras2, Gjb6, Itpka, Ppp1r1a, Impg1, Rasgrp2, Wnk4, Slc10a4, Apoc3, Mas1, Hs3st2, Rhobtb2, Ppp1r16b, Slc9a3, Trh, Sema7a, Dnajc2,
Dcdc2b, Sptbn2, Dok4, Clspn, Cracdl, Asphd2, Wnt5b, Scn11a, Nmnat3, Garem1, Dio2, Nptx1, Ctxn1, Saxo4, Col23a1, Tspan11, Pradc1, Tmprss6, Chst1, Sptbn5, Dmpk, Ramp3, Gprin3, Ltbp2, Nppc,
Mall, Fam184b, Per2, Cyp8b1, Per3, Fosl2, Myo15b, Acvrl1, Sowaha, Adra2c, Akap9, Wnt10b, Noxred1, Cap1, Lmo1, Pde6g, Pgam2, Arhgap33, Sdk2, Clec1b, Galnt15, Mc4r, Oscar, Cartpt, Poln,
Scn2b, Robo3, Guca1b, Pde1b, Cldn6, Fam20a, Dusp2, Tle6, Shank3, Crh, Bnip5, Kcnab1, Kif23, Nrg4, Smg5, Tmem240, Tcap, Ptk2b, Mapk12, Nit2, Sult1a1, Drd5, Znrf1, Lsm7, Rragd,
Ttpa, Trpv1, Lenep, Slc39a5, Lrrc74b, Spry2, Cdhr1, Sfrp5, Klhl40, Trarg1, Ppp1r14d, Ryr3, Apold1, Nxph3, Col6a1, Itga10, Crym, Grm5, Gpr55, Dusp12, Ffar3, Ttll11, Piwil2, Myo1a, Slc16a9,
Stk32a, Spmap2, Prss23, Plxdc1, Ankrd13b, Cpn1, Ppp1r1b, Fastkd5, Prss22, Nin, Bcr, Myo18a, Ccn2, Chn1, Baiap2l2, Krt73, Wipf3, Sowahb, Fam186a, Chrna1, Lyzl4, Myod1, Pxdn, Ptgis, Plekhg4,
Shb, Glul, Trip6, Nmrk2, B3gnt3, Mpl, Knstrn, Rtp1, Ecel1, Cd300lg, Dlx6, Satl1, Sh3bgrl3, Tpst1, Gpat2, Tacr1, Aff3, Fblim1, Cntnap3, Htr1b, C7, Mhrt, Bcl11b, Adam8, Dusp6,
Rerg, Ppp1r9b, Gucy2c, Npsr1, Rarb, Dguok, Vwa7, Egr4, Pcare, Smarcd3, Rab25, Ankk1, Nkx3-1, Anxa10, Ago4, Tpbgl, Bmp7, Plk1, Sdf2l1, Nrtn, Prlhr, Alox12b, Septin11, Slc38a8, Syndig1l,
Serpind1, Adamts3, Agap2, Ube2g2, Kash5, Dagla, Fibcd1, U2af1l4, Hlf, Myh6, Pmp2, Krt9, Npc1l1, Kcna5, Pparg, Insyn1, Itga8, Rec8, Svil, Vdr, Ces5a, Ano3, Cd72, Tfr2, Fgf17,
Coq10b, Iqub, Synpo2, Syne1, Agbl2, Nfatc2, N4bp3, Ly6d, Gnrh1, Clcn1, Epha8, Zkscan3, Wnt8b, Inka2, Nhsl2, Rxrg, Pde7b, Serinc2, Btbd16, Atp10a, Rtl1, Masp2, Zfyve28, Zmat4, Gga2,
Mchr1, Efhd1, Mybpc3, Ppp1ca, Slc27a3, Tmem121b, Rspo4, Asic3, Ppp4r4, Ass1, Ppp1r12c, Fstl3, Col19a1, Cacna2d3, Myh13, Fpr-rs7, Tdrd1, Rflnb, Fstl4, Egr1, Rad54b, Lmo2, Rcvrn, Pdp1, Upb1,
Trpc3, Gsta13, Nr1d1, Cyp11a1, Pck1, Bbc3, Mgat4b, Kcnq2, Gpx6, Hras, Zbtb10, Mpz, Vipr1, Arid3b, Plekha5, Rbks, Gnmt, Cdh9, Majin, Tsks, Gpr83, Cimap1a, Ermap, Gripap1, Pla2g4c,
Cabp4, Wdr38, Slc24a4, S100a3, Kctd17, Ice1, Th, Hps1, Gdnf, Hs3st3a1, Catsperz, Pptc7, Tnfsf13, Shisa6, Dclk3, Tagln, Avpr2, Dlec1, Sh3pxd2a, Kcnh4, Bhlhe40, Paqr5, Cdk3, Cpne9, Chgb,
Fbxl16, Jsrp1, Ptch2, Whr1, Ccdc88b, Penk, Cacng3, Abcc12, Frat2, Ngfr, Matn3, Itga9, Tnnc1, Tef, Igsf9, Samd15, Pdxk, Cacna1e, Kcnh3, Tiparp, Dgkz, Cyp27b1, Cdkn1a, Naa40, Cabp7,
Jag1, Sbk3, Pcsk9, Kdm4b, C2cd5, Sh2d5, Sack1d, Gba2, Slmap, Odf4, Acy1, Farp2, Mcf2l, Phox2a, Fos, Nptxr, Ccnyl1, Actn1, Ttll13, Sec14l2, Mybl2, Numb, Scx, Ndfip2, Arr3,
Lrtm1, Tsc22d3, Muc19, Phyhip, Ccdc183, Klf16, Ppp3r1, Cutc, Gpr155, Sbk1, Fcho1, Dnhd1, Adam12, Lpar2, Eml5, Gfy, Gcnt2, Gfra2, Fsbp, Nox1, Epyc, Cfap74, Zbtb16, Zbtb18, Rem2,
Atp2b1, Fa2h, Grm1, Syt12, Lat, S1pr1, Col24a1, Kcnj4, Mei4, Tspan7, Atxn1, Osbp2, Odad4, Abhd14a, Lgals7, Sytl1, Adgra2, Gpr88, Kera, Cables1, Mansc4, Pex5l, Lime1, St8sia2, Prss41,
Flrt3, Oprd1, Map3k6, Tmem44, Rin1, Slc23a3, Tmprss4, Fam163b, Mylk3, Galr2, Rab40b, Rnf207, Mast3, Mxd1, Slc9a2, Frmd6, Ager, Jcad, Ndrg2, Sstr2, Sap25, Kcna4, Ccer1, Ccdc42, Mnmip1,
Saxo1, Vsx2, Sema5b, Cd38, Drd2, Phex, Grin2c, Grik2, Ddn, Spem1, Krtcap3, Dspp, Slc39a2, Kcnk5, Melk, Adamts13, Dnah1, Glt8d2, Sstr5, Slc26a5, Ddit4l, Chat, Aoah, Mertk, Il36g,
Slc25a37, Crip3, Tbc1d8, Pmepa1, C4b, Sgk1, Spata2l, Il2rb, Mal, Pde10a, Elmod1, Cnst, Ttc8, Ddx11, Plb1, Igfbp5, Insl5, Ccno, Patl2, Nrep, Foxg1, Nedd4l, Tmem82, Gpcpd1, Galnt17,
Stc1, Gemin8, Ccdc187, Npas4, Raver2, Nphs1, Ankrd35, Trmt9b, Ntng2, Gbx1, Slc4a11, Pkhd1, Cldn11, Prss33, Crlf2, Arid3c, Dcdc2c, Lzts3, Sack1a, Stab2, Ptcd1, Ccr6, Adra2b, Inf2, Amh,
Muc3a, Camk2n1, Kif27, Trim54, Gdpd5, Psd, Cnga2, Shcbp1l, Thsd4, Ccdc92b, Slc27a5, Ccdc88c, Prrt4, Galnt12, Mpzl3, Prss53, Angptl2, Nexn, Mafa, Ankrd63, Ric8b, Myl1, Tesc, Gpr139, Slc47a1,
Dglucy, Mxd3, Ciita, Kif17, Niban3, Ackr5, Carns1, Pdia5, Nrm, Lrrc26, Adamts18, Tnfrsf4, Stk32c, Perm1, Dclk1, Fxyd5, Cdh13, Pcsk2, Igsf21, Ptms, Slc43a1, Srpx, Srrt, Avp, Arhgef18,
Col20a1, Elapor1, Aqp7, Egr2, Sprr1a, Slc1a2, Lif, Myl4, Taf4, Ankrd53, Kcnj2, Fmnl1, Rasd1, Dlgap3, Mprip, Mslnl, Cplx3, Sebox, Slc8a3, Crocc, Pttg1ip, Mbtps1, Kcnh5, Ugt1a5, Vip,
Tbc1d30, Wnt9a, Commd1, Cited4, Neurog3, Trim40, Cfap57, Mllt6, Dkk2, Rnf150, Dpy19l3, Tmem94, Arpp19, Cfap300, Ankrd22, Grm2, Rgs14, Mdfic2, Map6d1, Ighm, Ssc5d, Ccdc134, Rasl10b, Ccdc188, Vtcn1,
Retn, Agfg2, Slc4a4, Crispld1, Pgap3, Tdrp, Cldn3, Arel1, Cd6, Phactr1, P3h3, Dnaaf1, Myh2, Crhbp, Adgrf2, Rap1gap, Kcnt1, Cst6, Junb, Coch, Gask1b, Gsdme, Nt5e, Myo3b, Hrc,
Gstm2, Nphp4, Zbtb8a, Adam1a, Tpo, Sh2d6, Ryr1, Dmp1, Hipk4, Cox4i2, Wfikkn1, Nhp2, Fnbp1l, Itpr1, C1qtnf5, Dgkb, Asb11, Lrrc1, Rgs9, Lcat, Fancd2, Maff, Podn, Dlgap2, Slc9a4,
Adcy5, Gpr158, Grm3, Rfc5, Mir155hg, Smurf1, Fam107a, Mfge8, Inpp5j, Npr1, Sytl5, Xkrx, Npl, Slc8a2, Fgf3, Bnipl, Oprk1, Cish, Baiap2, Pitpnm2, Gpr26, Trim9, Msh5, Erich3, Zmynd8,
Hey1, Shkbp1, Rundc1, Otulinl, Mn1, Wfs1, Slc15a1, Thrsp, Pdzd2, Esyt3, Bhmt1b, Cpa4, Ptk6, Pipox, Cldn22, Traip, Cdc25b, Pkhd1l1, Dnajc7, Pkd2l1, Depp1, Zdhhc18, Tnni2, Mppe1, Vti1b,
Peli2, Rtn4r, Dio3, Lrrc32, Kremen1, Myh7, Rnf144a, Atf6, Kcns3, Iqgap2, Rps6ka5, Rbck1, Cyp46a1, Hsh2d, Nrg2, Epop, Papln, Chrnb3, Sun2, Mettl17, Bsph1, Htt, Rasl11b, Plet1, Homer1,
Ovgp1, Ybx2, Nlrp6, Slc25a25, Sla2, Sds, B3gnt2, Fancb, Hebp1, Npas2, Prrt3, Smim3, Rspo1, Pmch, Ano2, Igfbp4, Prima1, Pou3f1, Sgk3, Grm4, Proser2, Myh1, Klf2, Prx, Krt80,
Spocd1, Bbs2, Cacnb3, Ackr2, Icam5, Ptpn5, Igsf9b, Spint1, Rps6ka4, Epgn, Dusp18, Pitpnm3, Rbp4, Ivns1abp, Mycn, Etnppl, Plcxd1, Hvcn1, Aoc2, Abcc8, Sdr9c7, Nek2, P4ha1, Dusp1, Tmem140,
Msmo1, Kdm7a, Traf5, Akap5, Slc28a1, Clk4, Cacnb2, Uvssa, Itpr3, Cdc42ep3, Akt2, Upk1a, Slc6a16, Ap1s1, Cmya5, Htr2a, Scnn1g
